3hr nitrofurazone
Rattus norvegicus, Enrichr library TG GATES 2020

Set type: genes differentially expressed in rat or human cells and tissues after a compound
Resource: https://toxico.nibiohn.go.jp/english/

Genes (310):
Yars1, Tank, Fahd1, Micu2, Cobl, Cpt2, Ppfibp2, Myo6, Lurap1l, Rhpn2, Khnyn, Ift25, Stxbp6, Atp1b1, Rpa1, Atf4, Lpar6, Hspb8, Slc3a2, Bambi, Zfhx4, Fam222a, Frk, Ube2g2, Fzr1,
Cxcl12, Ctdsp2, Tppp, Nfkbiz, S1pr1, Ppat, Trmt61a, Tat, Homer1, Anks4b, Rdx, Bmf, LOC102553824, Inhba, Trib3, Apoa4, Tsc22d1, Gpr37, Pgpep1, Nr5a2, Tmem185b, Tyw1, Stat3, Mak16, Myc,
Fam89a, Tbc1d31, Fgfr3, Eef1e1, Slc22a8, Ppan, Parp4, Pdzrn3, Lims2, Hnrnpu, Hykk, Htatip2, Ube2h, Trim24, Jcad, Spsb1, Asns, Plxnb1, Stx2, Gpatch4, Creg1, LOC102554026, Got1, Phtf2, Ndufaf4,
Cebpb, Cldn10, Irs2, C4h2orf68, Pxylp1, Slc30a1, Cgn, Ptpn21, Nampt, Reps2, Sox4, Itga6, Gtf2h1, Smc2, Asl, Ppcs, Onecut1, Nap1l5, Zbtb4, Rrs1, Pxmp4, Serinc5, Ppp1r3b, Trak1, Rdh5,
Riox1, Tet3, RGD1559600, Pmepa1, Gck, Senp7, Slc46a3, Syne2, Prkag2, Stk24, Mt2, Hdhd3, Fgf1, Id4, Azin1, Fabp12, Klhl21, Zfand5, Mpdz, Crem, Cenpl, Svil, Slc1a4, Creld2, Hacl1,
Rchy1, Fmo3, Slc29a1, Rab33b, Nr2f2, Txnrd1, Tnfrsf12a, Atp6v1b2, Pak1ip1, Dnaaf9, Zfyve21, Dnajb9, Ciapin1, Gna14, Mdm2, St3gal6, Rcan1, Ddx21, Pkdcc, Ntmt1, Tent5a, Nfe2l2, Arrdc3, Arhgef19, C5h1orf210,
Irf6, Nr1i3, Mafg, Eif2b1, Aldoa, Baz1a, Cacna1f, Polr1e, Wsb1, Eva1a, Srxn1, Tjp1, Ccdc77, Itga5, Meox2, Usp36, Cnn3, Hes6, Gas6, Tsku, Carhsp1, Cgrrf1, Pdlim5, Slc25a25, Junb,
H2AW, Inpp5f, Wdr43, Xiap, Adipor2, Fgf21, Pptc7, Cxcl1, Tfrc, Tsr1, Cited2, Gnl3, Rab40b, Mcm10, LOC102550246, Phldb2, Cdc42ep3, Smad7, Afg2a, Tcf7l2, Ankrd44, Zeb2, Noct, Akr7a3, Nop56,
Zfhx3, Zfand2a, Plxna2, Gpr146, Slc45a3, Raph1, Pus3, Rapgef4, Pprc1, Paqr7, Ccng2, Coq8a, Cyfip2, Edil3, Hmgcr, Map4k4, LOC100912041, Maff, Xbp1, Lrat, Rrp12, Tmcc3, Dao, Gucd1, Pnisr,
Pelo, Marcks, Mmd2, Igfbp1, Slc38a2, Chac2, Coq10b, Slc7a1, Zcchc24, Lyst, Srsf6, Nifk, Cpne3, Fam149a, Ier3, Sh2d4a, Mbnl2, Mapkapk2, Hmox1, Zfp639, Mrps2, Nolc1, Lpin2, Cyp26a1, Capn5,
Tcf7l1, LOC102549203, Nudt4, Anapc2, Gadd45a, Tnfaip2, Pde4dip, Znrf3, Wdr3, Gucy1b2, Prr12, Rin2, Tbc1d8, Pdk4, Bcl6, Eif1a, Zfp395, Mid1ip1, Rtp3, St3gal1, Mknk2, Sigmar1, Evi5, C5h1orf50, Adh4,
Brix1, Pdcd4, Aebp2, Daam1, Gtpbp4, Hbs1l, Nnmt, Ackr4, Sesn1, Rb1, P2ry1, Taf4b, Chd1, Ablim3, Otud6b, Meis2, Pld1, Nfil3, Mki67, Tstd3, Rwdd3, Sds, Nol8, Dyrk2, Nceh1,
Palm2akap2, Pla2g2a, Bbs2, Slc25a15, Ehbp1, Dnmbp, Golm1, Lmnb1, TRIM34B, Cc2d2a
